# CRCGN014_HEPG2_3H:K07

Organism: Homo sapiens
Source: Harmonizome dataset Carcinogenome Chemical Perturbation Carcinogenicity Signatures
Set type: small molecule perturbation
Association: gene-small molecule perturbation associations by differential expression of gene following small molecule perturbation
Measurement: gene expression by L1000 assay

acetamide 41.6 um perturbation at 3 h in HEPG2 (Carcinogenome)

Increased expression (12):
GPATCH8, CARMIL1, DENND2D, P4HTM, JADE2, ABHD6, NUDT9, SMARCD2, NOSIP, KIF5C, RPP38, RFNG

Decreased expression (19):
- CCNB2 (cyclin B2)
- ZNF586 (zinc finger protein 586)
- NGRN (neugrin, neurite outgrowth associated)
- HSD17B11 (hydroxysteroid 17-beta dehydrogenase 11)
- NT5DC2 (5'-nucleotidase domain containing 2)
- MAP4K4 (mitogen-activated protein kinase kinase kinase kinase 4)
- TUBB6 (tubulin beta 6 class V)
- ST6GALNAC2 (ST6 N-acetylgalactosaminide alpha-2,6-sialyltransferase 2)
- OXA1L (OXA1L mitochondrial inner membrane insertase)
- CSK (C-terminal Src kinase)
- HMGCS1 (3-hydroxy-3-methylglutaryl-CoA synthase 1)
- SLC7A5 (solute carrier family 7 member 5)
- NR2F6 (nuclear receptor subfamily 2 group F member 6)
- HSPA8 (heat shock protein family A (Hsp70) member 8)
- DHRS7 (dehydrogenase/reductase 7)
- PCNA (proliferating cell nuclear antigen)
- CASP7 (caspase 7)
- DNAJA3 (DnaJ heat shock protein family (Hsp40) member A3)
- TXNDC9 (thioredoxin domain containing 9)
